# LJP007 HCC515 24H-NVP-TAE226-10

Organism: Homo sapiens
Source: Enrichr library LINCS L1000 Chem Pert
Set type: genes differentially expressed after treatment with a drug or compound
Resource: https://clue.io/

Up-regulated or higher (104):
- AARS1 (alanyl-tRNA synthetase 1)
- ABHD4 (abhydrolase domain containing 4, N-acyl phospholipase B)
- ACTA2 (actin alpha 2, smooth muscle)
- ADAM28 (ADAM metallopeptidase domain 28)
- AKR1C1 (aldo-keto reductase family 1 member C1)
- AKR1C2 (aldo-keto reductase family 1 member C2)
- AKR1C3 (aldo-keto reductase family 1 member C3)
- ALCAM (activated leukocyte cell adhesion molecule)
- APOD (apolipoprotein D)
- AQP1 (aquaporin 1 (Colton blood group))
- ARMCX6 (armadillo repeat containing X-linked 6)
- ASNS (asparagine synthetase (glutamine-hydrolyzing))
- ASS1 (argininosuccinate synthase 1)
- ATP9A (ATPase phospholipid transporting 9A)
- BAD (BCL2 associated agonist of cell death)
- BCL6 (BCL6 transcription repressor)
- BEX1 (brain expressed X-linked 1)
- BTG1 (BTG anti-proliferation factor 1)
- C14orf132 (chromosome 14 open reading frame 132)
- CAPN1 (calpain 1)
- CBS (cystathionine beta-synthase)
- CCPG1 (cell cycle progression 1)
- CD52 (CD52 molecule)
- CFB (complement factor B)
- CITED2 (Cbp/p300 interacting transactivator with ED-rich tail 2)
- CLDN10 (claudin 10)
- CLEC11A (C-type lectin domain containing 11A)
- CP (ceruloplasmin)
- CPD (carboxypeptidase D)
- CTSD (cathepsin D)
- CYBA (cytochrome b-245 alpha chain)
- DCUN1D4 (defective in cullin neddylation 1 domain containing 4)
- DEFB1 (defensin beta 1)
- ENPP4 (ectonucleotide pyrophosphatase/phosphodiesterase 4)
- EPCAM (epithelial cell adhesion molecule)
- EVI2A (ecotropic viral integration site 2A)
- EVI2B (ecotropic viral integration site 2B)
- FAM117A (family with sequence similarity 117 member A)
- FLI1 (Fli-1 proto-oncogene, ETS transcription factor)
- FOXO4 (forkhead box O4)
- GCNT3 (glucosaminyl (N-acetyl) transferase 3, mucin type)
- GJA1 (gap junction protein alpha 1)
- GNAS (GNAS complex locus)
- GPX4 (glutathione peroxidase 4)
- GRN (granulin precursor)
- GSTA1 (glutathione S-transferase alpha 1)
- GUSBP3 (GUSB pseudogene 3)
- H2AC6 (H2A clustered histone 6)
- HBB (hemoglobin subunit beta)
- HMG20B (high mobility group 20B)
- HNRNPH2 (heterogeneous nuclear ribonucleoprotein H2)
- HSD17B11 (hydroxysteroid 17-beta dehydrogenase 11)
- IFI6 (interferon alpha inducible protein 6)
- IRS2 (insulin receptor substrate 2)
- KLHL24 (kelch like family member 24)
- LAMP2 (lysosome associated membrane protein 2)
- LAMP3 (lysosome associated membrane protein 3)
- LCN2 (lipocalin 2)
- MAP1LC3B (microtubule associated protein 1 light chain 3 beta)
- MARCHF6 (membrane associated ring-CH-type finger 6)
- MMP7 (matrix metallopeptidase 7)
- MUC1 (mucin 1, cell surface associated)
- MUC16 (mucin 16, cell surface associated)
- NDUFS8 (NADH:ubiquinone oxidoreductase core subunit S8)
- NEAT1 (nuclear paraspeckle assembly transcript 1)
- NQO1 (NAD(P)H quinone dehydrogenase 1)
- NUPR1 (nuclear protein 1, transcriptional regulator)
- P4HTM (prolyl 4-hydroxylase, transmembrane)
- PDCD4 (programmed cell death 4)
- PDGFD (platelet derived growth factor D)
- PEG3 (paternally expressed 3)
- PLS3 (plastin 3)
- PRAF2 (PRA1 domain family member 2)
- PROM1 (prominin 1)
- QPCT (glutaminyl-peptide cyclotransferase)
- RIPOR2 (RHO family interacting cell polarization regulator 2)
- RSRP1 (arginine and serine rich protein 1)
- RTN1 (reticulon 1)
- RTN3 (reticulon 3)
- SEPHS2 (selenophosphate synthetase 2)
- SLC15A2 (solute carrier family 15 member 2)
- SLC38A2 (solute carrier family 38 member 2)
- SLC7A11 (solute carrier family 7 member 11)
- SNHG32 (small nucleolar RNA host gene 32)
- SPINT1 (serine peptidase inhibitor, Kunitz type 1)
- SULT1A1 (sulfotransferase family 1A member 1)
- SYT17 (synaptotagmin 17)
- TCF7L2 (transcription factor 7 like 2)
- TFEC (transcription factor EC)
- TFPI (tissue factor pathway inhibitor)
- TM7SF2 (transmembrane 7 superfamily member 2)
- TMSB15A (thymosin beta 15A)
- TPP1 (tripeptidyl peptidase 1)
- TSC22D3 (TSC22 domain family member 3)
- TXNIP (thioredoxin interacting protein)
- VAMP1 (vesicle associated membrane protein 1)
- VAT1 (vesicle amine transport 1)
- VWF (von Willebrand factor)
- WDTC1 (WD and tetratricopeptide repeats 1)
- WFDC2 (WAP four-disulfide core domain 2)
- XYLT1 (xylosyltransferase 1)
- ZNF83 (zinc finger protein 83)
- ZNF91 (zinc finger protein 91)
- ZSCAN18 (zinc finger and SCAN domain containing 18)

Down-regulated or lower (78):
- ALDH1A3 (aldehyde dehydrogenase 1 family member A3)
- ARL4C (ARF like GTPase 4C)
- CCL2 (C-C motif chemokine ligand 2)
- CCNA2 (cyclin A2)
- CCND1 (cyclin D1)
- CD320 (CD320 molecule)
- CDH3 (cadherin 3)
- CEACAM1 (CEA cell adhesion molecule 1)
- CENPU (centromere protein U)
- COL4A6 (collagen type IV alpha 6 chain)
- CTSH (cathepsin H)
- CTSZ (cathepsin Z)
- DEGS1 (delta 4-desaturase, sphingolipid 1)
- DTL (denticleless E3 ubiquitin protein ligase adapter)
- DUSP4 (dual specificity phosphatase 4)
- EFEMP1 (EGF-like fibulin extracellular matrix protein 1)
- EIF5A (eukaryotic translation initiation factor 5A)
- ENC1 (ectodermal-neural cortex 1)
- EPHA2 (EPH receptor A2)
- EPHA3 (EPH receptor A3)
- EPHB2 (EPH receptor B2)
- EZH2 (enhancer of zeste 2 polycomb repressive complex 2 subunit)
- FABP7 (fatty acid binding protein 7)
- FERMT1 (FERM domain containing kindlin 1)
- FGFBP1 (fibroblast growth factor binding protein 1)
- FOSL1 (FOS like 1, AP-1 transcription factor subunit)
- FXYD6 (FXYD domain containing ion transport regulator 6)
- GEM (GTP binding protein overexpressed in skeletal muscle)
- GINS1 (GINS complex subunit 1)
- GINS2 (GINS complex subunit 2)
- GPM6B (glycoprotein M6B)
- GPRC5A (G protein-coupled receptor class C group 5 member A)
- HBEGF (heparin binding EGF like growth factor)
- HES1 (hes family bHLH transcription factor 1)
- HSPD1 (heat shock protein family D (Hsp60) member 1)
- ITGA6 (integrin subunit alpha 6)
- ITGB5 (integrin subunit beta 5)
- JMJD6 (jumonji domain containing 6, arginine demethylase and lysine hydroxylase)
- KRT15 (keratin 15)
- LIF (LIF interleukin 6 family cytokine)
- MCM6 (minichromosome maintenance complex component 6)
- ME2 (malic enzyme 2)
- MKNK1 (MAPK interacting serine/threonine kinase 1)
- MYC (MYC proto-oncogene, bHLH transcription factor)
- NR1H2 (nuclear receptor subfamily 1 group H member 2)
- NRIP1 (nuclear receptor interacting protein 1)
- NT5E (5'-nucleotidase ecto)
- PCNA (proliferating cell nuclear antigen)
- PHLDA1 (pleckstrin homology like domain family A member 1)
- PHLDA2 (pleckstrin homology like domain family A member 2)
- PLAT (plasminogen activator, tissue type)
- PLAUR (plasminogen activator, urokinase receptor)
- PMEPA1 (prostate transmembrane protein, androgen induced 1)
- PNP (purine nucleoside phosphorylase)
- POLE2 (DNA polymerase epsilon 2, accessory subunit)
- PPIC (peptidylprolyl isomerase C)
- PRRC2C (proline rich coiled-coil 2C)
- PSD3 (pleckstrin and Sec7 domain containing 3)
- PUS7 (pseudouridine synthase 7)
- RFC2 (replication factor C subunit 2)
- RPS6KA1 (ribosomal protein S6 kinase A1)
- RRM2 (ribonucleotide reductase regulatory subunit M2)
- S100A2 (S100 calcium binding protein A2)
- SEMA3C (semaphorin 3C)
- SERPINB5 (serpin family B member 5)
- SFRP1 (secreted frizzled related protein 1)
- SLC16A1 (solute carrier family 16 member 1)
- SLC16A3 (solute carrier family 16 member 3)
- SLC35F2 (solute carrier family 35 member F2)
- SLC43A3 (solute carrier family 43 member 3)
- SNRPE (small nuclear ribonucleoprotein polypeptide E)
- SRSF7 (serine and arginine rich splicing factor 7)
- TMEM45A (transmembrane protein 45A)
- TNC (tenascin C)
- TRIB2 (tribbles pseudokinase 2)
- TYMS (thymidylate synthetase)
- UGCG (UDP-glucose ceramide glucosyltransferase)
- YRDC (yrdC N6-threonylcarbamoyltransferase domain containing)
